Gene set: Saquinavir_SW 1088
Species: Homo sapiens
Database: Harmonizome dataset Tahoe Therapeutics Tahoe 100M Perturbation Atlas
Description: Saquinavir perturbation in SW 1088 cell line (Tahoe Therapeutics)
Set type: drug perturbation
Association: gene-drug perturbation associations by differential expression of gene following drug perturbation
Measurement: gene expression by RNA-seq

Increased expression (100):
- IGFBP3 (insulin like growth factor binding protein 3)
- CD44 (CD44 molecule (IN blood group))
- NRXN3 (neurexin 3)
- SOD2 (superoxide dismutase 2)
- TRIO (trio Rho guanine nucleotide exchange factor)
- MYH9 (myosin heavy chain 9)
- MACF1 (microtubule actin crosslinking factor 1)
- HIP1 (huntingtin interacting protein 1)
- COL6A3 (collagen type VI alpha 3 chain)
- KCNMA1 (potassium calcium-activated channel subfamily M alpha 1)
- SERPINE2 (serpin family E member 2)
- KYNU (kynureninase)
- TENT5A (terminal nucleotidyltransferase 5A)
- LRRFIP1 (LRR binding FLII interacting protein 1)
- VCL (vinculin)
- SEMA5A (semaphorin 5A)
- RPS12 (ribosomal protein S12)
- TRA2A (transformer 2 alpha homolog)
- ZSWIM6 (zinc finger SWIM-type containing 6)
- SQSTM1 (sequestosome 1)
- PSD3 (pleckstrin and Sec7 domain containing 3)
- HDAC9 (histone deacetylase 9)
- ABL2 (ABL proto-oncogene 2, non-receptor tyrosine kinase)
- DST (dystonin)
- SND1 (staphylococcal nuclease and tudor domain containing 1)
- MBD5 (methyl-CpG binding domain protein 5)
- DCBLD2 (discoidin, CUB and LCCL domain containing 2)
- IMMP2L (inner mitochondrial membrane peptidase subunit 2)
- ZBTB20 (zinc finger and BTB domain containing 20)
- ERRFI1 (ERBB receptor feedback inhibitor 1)
- MYO1E (myosin IE)
- HMGA2 (high mobility group AT-hook 2)
- PRELID2 (PRELI domain containing 2)
- GLIS3 (GLIS family zinc finger 3)
- LPP (LIM domain containing preferred translocation partner in lipoma)
- FHIT (fragile histidine triad diadenosine triphosphatase)
- AKAP12 (A-kinase anchoring protein 12)
- RAD51B (RAD51 paralog B)
- WSB1 (WD repeat and SOCS box containing 1)
- BRAF (B-Raf proto-oncogene, serine/threonine kinase)
- BNIP3L (BCL2 interacting protein 3 like)
- MORF4L2 (mortality factor 4 like 2)
- RUNX1 (RUNX family transcription factor 1)
- VEGFC (vascular endothelial growth factor C)
- ZCCHC7 (zinc finger CCHC-type containing 7)
- MBNL1 (muscleblind like splicing regulator 1)
- RAB7A (RAB7A, member RAS oncogene family)
- PTPN14 (protein tyrosine phosphatase non-receptor type 14)
- RABGEF1 (RAB guanine nucleotide exchange factor 1)
- HERC4 (HECT and RLD domain containing E3 ubiquitin protein ligase 4)
- ATXN1 (ataxin 1)
- DPYSL2 (dihydropyrimidinase like 2)
- CSNK1A1 (casein kinase 1 alpha 1)
- INTS6 (integrator complex subunit 6)
- IGFBP7 (insulin like growth factor binding protein 7)
- ARB2A (ARB2 cotranscriptional regulator A)
- PJA2 (praja ring finger ubiquitin ligase 2)
- MMAB (metabolism of cobalamin associated B)
- USP9X (ubiquitin specific peptidase 9 X-linked)
- GBE1 (1,4-alpha-glucan branching enzyme 1)
- ZMIZ1 (zinc finger MIZ-type containing 1)
- EXOC4 (exocyst complex component 4)
- SETX (senataxin)
- RBFOX2 (RNA binding fox-1 homolog 2)
- NR3C1 (nuclear receptor subfamily 3 group C member 1)
- PTPRK (protein tyrosine phosphatase receptor type K)
- METTL15 (methyltransferase 15, mitochondrial 12S rRNA N4-cytidine)
- NBEAL1 (neurobeachin like 1)
- TPST1 (tyrosylprotein sulfotransferase 1)
- PGK1 (phosphoglycerate kinase 1)
- CLIP2 (CAP-Gly domain containing linker protein 2)
- COG5 (component of oligomeric golgi complex 5)
- MED13L (mediator complex subunit 13L)
- JPH2 (junctophilin 2)
- RALA (RAS like proto-oncogene A)
- BRIP1 (BRCA1 interacting DNA helicase 1)
- SAMD4A (sterile alpha motif domain containing 4A)
- SCAF11 (SR-related CTD associated factor 11)
- GNAI3 (G protein subunit alpha i3)
- BBS9 (Bardet-Biedl syndrome 9)
- SMG1 (SMG1 nonsense mediated mRNA decay associated PI3K related kinase)
- SCFD1 (sec1 family domain containing 1)
- TIMP3 (TIMP metallopeptidase inhibitor 3)
- ALCAM (activated leukocyte cell adhesion molecule)
- MARCKS (myristoylated alanine rich protein kinase C substrate)
- ALK (ALK receptor tyrosine kinase)
- EGFR (epidermal growth factor receptor)
- GSE1 (Gse1 coiled-coil protein)
- PDLIM5 (PDZ and LIM domain 5)
- BTG1 (BTG anti-proliferation factor 1)
- RBMS1 (RNA binding motif single stranded interacting protein 1)
- ITGA2 (integrin subunit alpha 2)
- DYNC1H1 (dynein cytoplasmic 1 heavy chain 1)
- SLC38A2 (solute carrier family 38 member 2)
- VPS72 (vacuolar protein sorting 72 homolog)
- BCAR3 (BCAR3 adaptor protein, NSP family member)
- CELF1 (CUGBP Elav-like family member 1)
- NDRG1 (N-myc downstream regulated 1)
- KMT2C (lysine methyltransferase 2C)
- SRSF11 (serine and arginine rich splicing factor 11)

Decreased expression (100):
GAPDH, MT2A, CXCL8, PDIA3, ANXA5, TMEM158, HSPA5, PTMA, COL1A1, UBC, HDLBP, ERC2, P4HB, HMGB2, B2M, SMCHD1, ZC3HAV1, HNRNPK, ZBTB38, HS2ST1, TMSB10, LONP2, TMEM41B, HLA-C, ENO1,
NAMPT, TPM2, FTL, CCNI, FEZ2, SDC4, MT1X, TOP2A, P4HA2, TFPI, HSP90B1, ARID4B, VKORC1, UAP1, COL1A2, SENP6, HSP90AB1, G2E3, SKP1, PTTG1IP, CANX, CYP1B1, SCD, PTPN12, POM121,
KANSL1, LCOR, DKK3, LAMC1, YWHAZ, FAM3C, THOC2, COPB1, WAC, SPARC, CALU, PPP4R3B, ARPC2, TNFRSF10B, NUCB2, ARL8B, PALM2AKAP2, GCN1, ARL6IP1, ZNF292, SIL1, GCC2, GNAQ, SRP54, RPS11,
S100A10, RPS13, CABIN1, ERLEC1, TM9SF3, COX16, ZNF207, TMSB4X, TFG, CYB5B, SCARB2, SEC23A, FN1, CD99, SOS2, DNAJC2, COL5A2, GAPVD1, ARF4, FOXP1, OST4, ZNF326, LGALS1, NUCKS1, RHEB
